# BRD-K62289640_-666_HT29_6.0_h_10.0_um

Organism: Homo sapiens
Source: Harmonizome dataset LINCS L1000 CMAP Signatures of Differentially Expressed Genes for Small Molecules
Set type: small molecule perturbation
Association: gene-small molecule associations by differential expression of gene following small molecule perturbation
Measurement: gene expression by L1000 assay

Increased expression (85):
- 1060P11.3
- AARS1 (alanyl-tRNA synthetase 1)
- ACLY (ATP citrate lyase)
- ADIPOR2 (adiponectin receptor 2)
- ARHGAP12 (Rho GTPase activating protein 12)
- ASNS (asparagine synthetase (glutamine-hydrolyzing))
- ATF4 (activating transcription factor 4)
- BASP1 (brain abundant membrane attached signal protein 1)
- CCNG2 (cyclin G2)
- CDKN1A (cyclin dependent kinase inhibitor 1A)
- CDKN1C (cyclin dependent kinase inhibitor 1C)
- CEMIP2 (cell migration inducing hyaluronidase 2)
- CETN2 (centrin 2)
- CHMP1B (charged multivesicular body protein 1B)
- CLIC4 (CLIC family member 4)
- CTH (cystathionine gamma-lyase)
- CTNNA1 (catenin alpha 1)
- CXCL8 (C-X-C motif chemokine ligand 8)
- CYP51A1 (cytochrome P450 family 51 subfamily A member 1)
- DAPK1 (death associated protein kinase 1)
- DDIT3 (DNA damage inducible transcript 3)
- DDIT4 (DNA damage inducible transcript 4)
- DHCR7 (7-dehydrocholesterol reductase)
- DNAJB9 (DnaJ heat shock protein family (Hsp40) member B9)
- DRC9 (dynein regulatory complex subunit 9)
- EAPP (E2F associated phosphoprotein)
- FADS1 (fatty acid desaturase 1)
- FADS2 (fatty acid desaturase 2)
- FDFT1 (farnesyl-diphosphate farnesyltransferase 1)
- FDPS (farnesyl diphosphate synthase)
- GDF15 (growth differentiation factor 15)
- GLRX (glutaredoxin)
- GOLM1 (golgi membrane protein 1)
- GSTA4 (glutathione S-transferase alpha 4)
- HBP1 (HMG-box transcription factor 1)
- HERPUD1 (homocysteine inducible ER protein with ubiquitin like domain 1)
- HMGCR (3-hydroxy-3-methylglutaryl-CoA reductase)
- HMGCS1 (3-hydroxy-3-methylglutaryl-CoA synthase 1)
- HMOX1 (heme oxygenase 1)
- HSD17B7 (hydroxysteroid 17-beta dehydrogenase 7)
- IDI1 (isopentenyl-diphosphate delta isomerase 1)
- IL1R2 (interleukin 1 receptor type 2)
- IL6ST (interleukin 6 cytokine family signal transducer)
- INSIG1 (insulin induced gene 1)
- IRS2 (insulin receptor substrate 2)
- KDM3A (lysine demethylase 3A)
- LDLR (low density lipoprotein receptor)
- LIPG (lipase G, endothelial type)
- LPIN1 (lipin 1)
- LSS (lanosterol synthase)
- MAFF (MAF bZIP transcription factor F)
- ME1 (malic enzyme 1)
- MELK (maternal embryonic leucine zipper kinase)
- MKNK2 (MAPK interacting serine/threonine kinase 2)
- MSMO1 (methylsterol monooxygenase 1)
- NAMPT (nicotinamide phosphoribosyltransferase)
- NEAT1 (nuclear paraspeckle assembly transcript 1)
- NFKBIA (NFKB inhibitor alpha)
- NPC2 (NPC intracellular cholesterol transporter 2)
- NR1D2 (nuclear receptor subfamily 1 group D member 2)
- NSDHL (NAD(P) dependent 3-beta-hydroxysteroid dehydrogenase NSDHL)
- NTRK2 (neurotrophic receptor tyrosine kinase 2)
- PER1 (period circadian regulator 1)
- PPP1R15A (protein phosphatase 1 regulatory subunit 15A)
- PSAT1 (phosphoserine aminotransferase 1)
- PTER (phosphotriesterase related)
- PTPN12 (protein tyrosine phosphatase non-receptor type 12)
- RELB (RELB proto-oncogene, NF-kB subunit)
- RNMT (RNA guanine-7 methyltransferase)
- SCD (stearoyl-CoA desaturase)
- SLC19A2 (solute carrier family 19 member 2)
- SLC3A2 (solute carrier family 3 member 2)
- SLC7A11 (solute carrier family 7 member 11)
- SOX4 (SRY-box transcription factor 4)
- SQLE (squalene epoxidase)
- SQSTM1 (sequestosome 1)
- TJP2 (tight junction protein 2)
- TMEM97 (transmembrane protein 97)
- TRIB3 (tribbles pseudokinase 3)
- TSC22D3 (TSC22 domain family member 3)
- TXNIP (thioredoxin interacting protein)
- VEGFA (vascular endothelial growth factor A)
- VLDLR (very low density lipoprotein receptor)
- WIPI1 (WD repeat domain, phosphoinositide interacting 1)
- XBP1 (X-box binding protein 1)

Decreased expression (33):
- HLA-DPA1 (major histocompatibility complex, class II, DP alpha 1)
- DCN (decorin)
- RGS5 (regulator of G protein signaling 5)
- RGS2 (regulator of G protein signaling 2)
- ITGA4 (integrin subunit alpha 4)
- CP (ceruloplasmin)
- XIST (X inactive specific transcript)
- CPE (carboxypeptidase E)
- AMIGO2 (adhesion molecule with Ig like domain 2)
- ALDH5A1 (aldehyde dehydrogenase 5 family member A1)
- MAP9 (microtubule associated protein 9)
- PBX1 (PBX homeobox 1)
- KCNMA1 (potassium calcium-activated channel subfamily M alpha 1)
- S100A8 (S100 calcium binding protein A8)
- CYP4B1 (cytochrome P450 family 4 subfamily B member 1)
- HLA-DQB1 (major histocompatibility complex, class II, DQ beta 1)
- MN1 (MN1 proto-oncogene, transcriptional regulator)
- SEMA5A (semaphorin 5A)
- CCT2 (chaperonin containing TCP1 subunit 2)
- LYPD1 (LY6/PLAUR domain containing 1)
- FRZB (frizzled related protein)
- DKK3 (dickkopf Wnt signaling pathway inhibitor 3)
- SRSF7 (serine and arginine rich splicing factor 7)
- CDC25A (cell division cycle 25A)
- PRKACB (protein kinase cAMP-activated catalytic subunit beta)
- PEG3 (paternally expressed 3)
- KRT13 (keratin 13)
- FKBP1B (FKBP prolyl isomerase 1B)
- CTSB (cathepsin B)
- A2M (alpha-2-macroglobulin)
- PDZD2 (PDZ domain containing 2)
- TMEM158 (transmembrane protein 158)
- GUCY1A1 (guanylate cyclase 1 soluble subunit alpha 1)
